K562 MOTESANIB DIPHOSPHATE 10UM 24H
Homo sapiens, Enrichr library Sciplex Drug Perturbation Signatures 2025

Set type: genes differentially expressed after treatment with a drug or compound
Resource: https://jaspar.elixir.no/

Up-regulated or higher (500):
ABHD2 ABO ACBD6 ACER3 ACSL3 ACSM3 ACVR1 ADGRB3 AFDN AFF1 AGAP1 AGPAT4 AHCYL1 AHI1 ANGPT1 ANK3 ANKIB1 ANKRD23 ANXA2 AOPEP AP3D1 ARAP3 ARHGAP12 ARHGAP18 ARHGAP35
ARID1A ASXL1 ASXL2 ATAD2 ATF7IP2 ATP2A3 BABAM2 BAG4 BCAP29 BCAT1 BICD1 BMP2K BMPR1A BRCA1 C2CD2 CALN1 CALU CANX CAP1 CAPRIN1 CAPZB CCDC88A CCDC91 CCNY CD47
CD52 CD82 CDAN1 CDC14A CELF2 CEP170 CEP57 CFDP1 CFLAR CLCN3 CLIP1 CLNS1A CLOCK CLTC CMBL CMC4 CMIP CMPK1 CMTM6 CNTN5 CNTROB COA1 COG5 COMMD1 COMT
COP1 COPA CPED1 CR1L CREB3L2 CREB5 CREM CTSD DCAKD DCP2 DENND5B DESI2 DHCR7 DHRS3 DHTKD1 DHX29 DIP2B DMGDH DMXL1 DNAH14 DNAJC1 DNAJC11 DNAJC6 DOCK11 DOCK2
DOCK7 DOCK8 DPP9 DPY19L1 DSG2 DYNC1I2 DYNC2I1 E2F3 EEF2K EHD1 EIF2AK1 EIF4G3 ELF2 ELOVL6 ENPP3 ENSA EPB41 EPRS1 EPS15 EPS15L1 ERBIN ERC2 ESYT2 EYA3 FAM120A
FAM168B FAM193A FAM20B FAM222B FAM78A FANCI FARS2 FBXL17 FBXL20 FBXL4 FBXO11 FBXW11 FEM1B FKBP14 FLNA FLT1 FNDC3B FRMD4A FTO FUBP3 FYB1 GABRG3 GALNT1 GFOD1 GLRX2
GMEB1 GMPR GPBP1L1 GPC5 GPHRA GRAMD4 GRAP2 GRB10 GRID1 GSE1 GSTK1 GTF2IRD1 GTF3C1 GTF3C2 HDAC2 HDAC8 HECTD4 HEPH HERC4 HIPK2 HM13 HMGXB4 HNRNPD HNRNPM HS2ST1
IARS1 IBTK IGBP1 IGF2BP1 IGF2BP2 IL1RAPL1 INTS6L INTS7 IPO11 IQSEC2 IRF3 ITGA2B ITPR1 KANSL1 KAT6B KATNBL1 KEL KHSRP KIAA0586 KLHL18 KLHL20 KMT5B KPNA4 KRT18 KSR1
LAPTM5 LARS1 LCP2 LGALS8 LIMD1 LMBRD1 LMO2 LONP2 LPIN2 LRBA LRCH3 LRP12 LRRC69 LRRFIP1 LTBP1 MACF1 MAP3K1 MAP3K2 MAP3K5 MAP4 MAP4K3 MAP7 MAPKAPK2 MARCHF3 MARCHF6
MARF1 MASTL MBD5 MBNL1 MBNL2 MBOAT1 MBOAT2 MBOAT7 MCF2L2 MCM6 MEF2C METTL16 MFN2 MGA MIA3 MICAL2 MKNK1 MOB3A MPG MRE11 MTIF2 MTR MUSK MYB MYCBP2
MYH10 MYO1D MYO1F MZT2A NAPEPLD NARS2 NBEAL1 NCOA1 NCOA2 NECTIN2 NEMF NFATC3 NFE2L1 NFIA NGLY1 NIBAN1 NKTR NLK NNT NR3C1 NR6A1 NSMCE2 NUCKS1 NUDCD3 NUP205
NVL OGA ORC6 OSTM1 P2RX1 P3H1 P4HB PACS1 PAIP2 PANK3 PARP4 PCSK6 PDCD6IP PDS5B PDZD8 PGAP2 PGPEP1 PHKA2 PHLPP1 PIAS1 PIGN PIK3CB PIKFYVE PIP5K1C PKN1
PKP4 PLA2G6 PLAGL1 PLCL1 PLD3 PLEKHA5 PNISR POGZ POLR3A POM121 POTEF PPARGC1B PPP1R12A PPP1R12B PPP1R9B PPP3CA PPP3CB PPP6R3 PRIM2 PRKAR2B PRKN PRNP PRR14L PRRC2C PRTFDC1
PRUNE1 PSMB1 PSMF1 PTBP3 PXDN QTMAN R3HDM2 RAB27A RAB27B RAB31 RABGAP1L RAVER2 RBM28 RC3H1 RCL1 RCSD1 REV3L RHOBTB3 RHOT1 RIC1 RICTOR RNF19A RNF24 RNF4 RPL14
RPL31 RPL37 RPRD2 RPS16 RPS19 RPS20 RPS3 RPTOR RSRP1 RTN3 RUNX1 SBF2 SBNO1 SCAND3 SCMH1 SDCCAG8 SDHAF3 SEC14L1 SEC31A SEC63 SELENOP SENP1 SEPTIN6 SERGEF SERINC1
SERP1 SERPINA2 SETD2 SETX SFMBT2 SGTB SH3BGRL3 SIK3 SIMC1 SIPA1L3 SIRT1 SIRT5 SLC13A3 SLC19A1 SLC1A5 SLC25A12 SLC35B4 SLC35D4 SLC38A2 SLC39A11 SLCO2B1 SMAD3 SMARCA2 SMG7 SND1
SNRPA1 SNX4 SNX9 SOCS4 SORBS1 SP3 SPG11 SQLE SRGAP2 SRPK1 SSR2 ST3GAL2 ST6GAL1 ST8SIA6 STAT5B STK32C STK38 STRN3 STT3B STXBP5 SUMF1 SUSD1 SYAP1 SYNCRIP SYNGAP1
SZRD1 TAC4 TADA2A TAPT1 TBC1D31 TBC1D5 TBK1 TBL1X TEC TENM1 TENT2 TET1 TFPI THOC2 THRB TMC6 TMEM116 TMEM120B TMEM192 TMEM38B TMEM41A TMSB10 TNRC6B TOP6BL TPM3
TRIQK TTC3 TTC7B TTF2 TWSG1 TYW1 UBA2 UBAC1 UBASH3B UBE2B UBE2L3 UBE3C UBE4A UBOX5 UBR3 UPF3B USP20 USP3 USP48 USP6NL USP7 VAPA VARS1 VCL VEZT
VIM VIPAS39 VPS41 VPS54 VWDE WAPL WT1 WWOX XPO5 XPO6 XYLB YIPF5 YWHAG ZCCHC7 ZEB1 ZEB2 ZFPM2 ZNF215 ZNF251 ZNF407 ZNF440 ZNF638 ZNF83 ZNRF3 ZZZ3

Down-regulated or lower (497):
AAGAB, AATF, ABCC4, ABHD18, ABL1, ABL2, ACACA, ACBD3, ACOD1, ACTN4, ADAMTS3, ADIPOR2, AFG2A, AGO2, AGPAT3, AHCTF1, AHNAK, AK1, AKAP9, AKIRIN1, ALG13, ALG8, ANKRD17, ANP32B, APOE,
ARFGEF1, ARFIP1, ARG2, ARHGAP24, ARID1B, ARID4B, ARL15, ASPH, ASPM, ATG5, ATG7, ATOSA, ATP13A3, ATP2C1, ATP6V0A1, ATP6V0A2, BCAT2, BCL2L1, BCR, BIRC6, BLTP3A, BRIP1, BSG, BZW2, CAB39,
CACUL1, CALR, CAPZA1, CASK, CBFA2T2, CBFB, CCDC32, CCNF, CDC27, CDC42SE2, CDC45, CDC5L, CDK6, CDKAL1, CDR2, CELF1, CENPE, CEP350, CFAP251, CFH, CHD4, CHD6, CHD8, CHD9, CHEK2,
CHKA, CHST11, CKAP5, CLASP2, CLEC16A, CMSS1, CMTM4, CNOT1, CNOT4, COCH, CPEB1, CRK, CRKL, CRLF3, CRTC3, CSNK1G2, CSPP1, CTBP2, CTCF, CTNNA1, CTNNAL1, CUL4A, DAAM1, DARS1, DDOST,
DDX10, DDX50, DDX56, DENND1A, DEPDC1B, DHDDS, DHX34, DIAPH3, DLGAP3, DLK1, DNAJC7, DNM2, DPY19L4, ECPAS, ECSIT, EDARADD, EHMT1, EIF2S3, EIF3H, EIF4B, EIF5B, ELOF1, ENO1, EP300, ESF1,
ESRRB, EXOC6, EZH2, FAF1, FAM13A, FAM13B, FAM178B, FAM219A, FAR1, FASTKD1, FBXL2, FBXO17, FBXW7, FDPS, FGD6, FGF13, FHIT, FN1, FOXJ3, FOXP1, FTH1, FTL, FXR1, FYCO1, GABRE,
GALNTL6, GAPDH, GAPVD1, GATD1, GBE1, GCC2, GCLC, GCLM, GDNF, GFPT1, GGT7, GLMN, GMNN, GNA12, GNGT1, GNPDA1, GOLGA2, GOSR1, GPATCH4, GPBP1, GPHN, GSK3B, GTF2F2, GULP1, H2BC11,
H4C8, HBG2, HDAC3, HEATR1, HIP1, HLTF, HMGA1, HMGB1, HNRNPC, HNRNPF, HSP90AA1, HSP90B1, HSPA5, HSPD1, IDI1, IKBIP, IMMP2L, INTS6, INVS, IPO5, ITFG2, ITSN2, JARID2, JMJD1C, KAT6A,
KDM2A, KDM4B, KDM5B, KDM7A, KHDRBS1, KIDINS220, KIF14, KIF21A, KIF2A, KIFC1, KIZ, KLHDC10, KLHDC4, KLHL28, KMT2C, KMT2E, KNL1, KNTC1, KPNB1, KRT8, LASP1, LCLAT1, LDHA, LDHB, LDLR,
LIFR, LIN28B, LPCAT3, LPIN1, LRCH1, LRIF1, LRRC8B, LYRM7, MAML2, MAN1A1, MAN1A2, MAP3K20, MAPK1, MAPRE2, MARCHF7, MAST2, MCM7, MCM9, MED12, MEIS2, METAP1, METAP2, MFSD11, MGST3, MIB1,
MICAL3, MICU1, MKI67, MKNK2, MLXIP, MMS22L, MOB1B, MOB3B, MRPS5, MSN, MTFR1, MTHFD2, MVD, MYO18A, MZT2B, NCAPD2, NCOA3, NDC1, NDUFA10, NDUFAF2, NDUFAF6, NDUFS4, NEBL, NEDD4L, NELFB,
NFX1, NLN, NMU, NOP58, NOSIP, NPLOC4, NRDC, NUFIP2, NUP210, NUP43, NUSAP1, OLA1, ORC4, OSBPL3, OSBPL8, OTUD5, PA2G4, PABPC1, PALS2, PCBP2, PCNT, PDCD11, PDE3B, PDLIM5, PHF14,
PHTF2, PIBF1, PKM, PKN3, PLIN4, PMEPA1, PNPLA8, PNPT1, POLA1, PPM1B, PPM1G, PPP2R2A, PPP6R2, PRC1, PRKAA1, PRKAR1B, PRKCB, PRKDC, PROC, PRRC2A, PRRC2B, PSPC1, PTBP2, PTPN12, PTPN7,
PUM1, PUM3, R3HDM1, RAB10, RAB11FIP1, RAB22A, RABGAP1, RACK1, RAD18, RAD54L2, RANBP1, RANBP10, RAP1B, RAPGEF2, RB1CC1, RBL1, RBL2, RBM12B, RBM14-RBM4, RBM15, RBM19, RBM33, RELN, RERE, RHOA,
RHOH, RIPK1, RIPOR3, RNASE3, RNF138, RNF213, RNF216, RORA, RPAP2, RPL10A, RPL23A, RPL38, RPL4, RPL7A, RPL7L1, RPLP2, RPRD1A, RPS12, RPS5, RPS6KC1, RPS7, RSBN1L, RSF1, RSL1D1, RSL24D1,
RTN4, S100PBP, SACK1D, SAFB, SAFB2, SAMD4B, SATB2, SCAI, SCG3, SDC3, SDHB, SEC24D, SEPTIN11, SEPTIN7, SET, SFXN5, SGMS1, SGO1, SHPRH, SIN3A, SLC16A1, SLC25A17, SLC25A21, SLC25A25, SLC25A26,
SLC25A37, SLC2A3, SLC33A1, SLC5A3, SLC71A2, SLC7A5, SLC7A6, SLTM, SMAD5, SMAP1, SMIM44, SMURF1, SMYD3, SNAP29, SNX29, SOS1, SPATS2, SPTBN1, SPTLC1, SQSTM1, SRP72, SRRM2, SSBP2, SSBP3, SSRP1,
ST3GAL3, STX12, STYXL1, SUPT16H, SUPT6H, SURF4, SUZ12, SYNJ2, TAF1D, TAF4B, TANK, TAOK1, TASOR2, TCF12, TCF3, TCOF1, TET3, TEX10, TGFB1, TIAM2, TIMM23, TMEM135, TMEM209, TMEM245, TMUB1,
TNFRSF8, TNPO1, TNPO2, TOP2B, TPI1, TPST2, TRAPPC8, TRIM24, TRIM33, TRIP11, TSLIG1, TTLL10, TUBA1B, TUBB, TUBD1, TUBGCP4, U2SURP, UBE2J2, UBL4A, UBN2, UBP1, UGDH, UGP2, UNC13D, URM1,
USO1, USP32, USP33, UTP20, VMP1, VTI1A, WAC, WDR3, WSB1, WTAP, WWC2, XRCC2, YES1, YTHDF2, YWHAQ, ZC3H3, ZC3H4, ZFYVE28, ZNF106, ZNF254, ZNF292, ZNF644
